Organism: Homo sapiens
Source: Harmonizome dataset NIBR DRUG-seq U2OS MoA Box Gene Expression Profiles
Set type: drug perturbation
Association: gene-drug perturbation associations by differential expression of gene following drug perturbation
Measurement: gene expression by RNA-seq

Increased expression (1):
FKBP1A

Decreased expression (1):
- MAGED1 (MAGE family member D1)

Gene set: AA-19-EX72_0.1uM
Dose=0.1uM, (Z)-3,5-Diamino-6-chloro-N-((R)-4-(3-(4-((S)-2,3-dihydroxypropoxy)phenyl)propyl)imidazolidin-2-ylidene)pyrazine-2-carboxamide targeting SCNN1A (Novartis, 59334199)
Link: https://pubchem.ncbi.nlm.nih.gov/compound/59334199
